Organism: Homo sapiens
Source: Harmonizome dataset Tahoe Therapeutics Tahoe 100M Perturbation Atlas
Set type: drug perturbation
Association: gene-drug perturbation associations by differential expression of gene following drug perturbation
Measurement: gene expression by RNA-seq

Increased expression (100):
LMO7, ANXA2, GCLC, EXT1, EZR, CYP3A5, AREG, B2M, FNDC3B, TSC22D1, INTS6, FOS, SQSTM1, AKAP13, STS, NFAT5, EGR1, DNAJC15, EPS8, DSCAM, VMP1, FTH1, ERN1, ZSWIM6, IGFBP3,
NDRG1, FTL, RAB7A, SPTBN1, DST, LPP, EFNB2, ERRFI1, MT2A, NEDD9, YWHAZ, DUSP10, BAIAP2L1, CTNNB1, SYNE2, GAPDH, MCL1, DIAPH1, KYNU, CXCL8, SPAG9, CTNNA1, PPP1R15A, ASPH, DSPP,
EPB41L1, SIPA1L2, ZNF292, SMAD3, MYO1E, MUC13, TXNRD1, AHI1, APOL1, GULP1, SLC2A1, DHRS3, LAMB3, PLSCR2, ANXA1, AKR1C2, FOSB, USP53, ITPKC, MORF4L2, PLOD2, SDCBP2, RND3, HIVEP2, JUN,
PHF3, SPDYA, GOLGB1, ERBIN, KIF16B, LRRFIP1, P4HA1, SDC4, PACSIN2, CYSTM1, C6orf132, CDHR2, HKDC1, DDIT3, SEC31A, IRF1, FRMD5, FNIP2, SDCBP, CATSPERB, PKM, ESYT2, MYO5B, ARIH1, KLF5

Decreased expression (100):
- EPSTI1 (epithelial stromal interaction 1)
- CHST11 (carbohydrate sulfotransferase 11)
- STAT1 (signal transducer and activator of transcription 1)
- LYZ (lysozyme)
- RABGAP1L (RAB GTPase activating protein 1 like)
- EPHB2 (EPH receptor B2)
- SCD (stearoyl-CoA desaturase)
- PTMA (prothymosin alpha)
- SLC12A2 (solute carrier family 12 member 2)
- SNTB1 (syntrophin beta 1)
- VCL (vinculin)
- NKD1 (NKD inhibitor of Wnt signaling pathway 1)
- PARP14 (poly(ADP-ribose) polymerase family member 14)
- ABCA1 (ATP binding cassette subfamily A member 1)
- SPATA13 (spermatogenesis associated 13)
- TMEM62 (transmembrane protein 62)
- RUNX1 (RUNX family transcription factor 1)
- RIGI (RNA sensor RIG-I)
- PTBP3 (polypyrimidine tract binding protein 3)
- TNS4 (tensin 4)
- MX2 (MX dynamin like GTPase 2)
- RHOBTB3 (Rho related BTB domain containing 3)
- ZBTB20 (zinc finger and BTB domain containing 20)
- NPSR1 (neuropeptide S receptor 1)
- ATP11A (ATPase phospholipid transporting 11A)
- PAN3 (poly(A) specific ribonuclease subunit PAN3)
- MX1 (MX dynamin like GTPase 1)
- SP100 (SP100 nuclear body protein)
- ACSL3 (acyl-CoA synthetase long chain family member 3)
- MKI67 (marker of proliferation Ki-67)
- NAALADL2 (N-acetylated alpha-linked acidic dipeptidase like 2)
- PLSCR1 (phospholipid scramblase 1)
- PMP22 (peripheral myelin protein 22)
- TXNIP (thioredoxin interacting protein)
- XAF1 (XIAP associated factor 1)
- DIAPH3 (diaphanous related formin 3)
- RNF43 (ring finger protein 43)
- SREBF2 (sterol regulatory element binding transcription factor 2)
- TOP2A (DNA topoisomerase II alpha)
- IFI6 (interferon alpha inducible protein 6)
- LCN2 (lipocalin 2)
- ARL6IP1 (ARL6 interacting reticulophagy regulator 1)
- HLA-B (major histocompatibility complex, class I, B)
- MPHOSPH8 (M-phase phosphoprotein 8)
- PATJ (PATJ crumbs cell polarity complex component)
- FOXP1 (forkhead box P1)
- CENPF (centromere protein F)
- PLA2G2A (phospholipase A2 group IIA)
- DDX17 (DEAD-box helicase 17)
- RBM26 (RNA binding motif protein 26)
- BRCA2 (BRCA2 DNA repair associated)
- LLGL2 (LLGL scribble cell polarity complex component 2)
- VPS13B (vacuolar protein sorting 13 homolog B)
- CDK6 (cyclin dependent kinase 6)
- SAMHD1 (SAM and HD domain containing deoxynucleoside triphosphate triphosphohydrolase 1)
- DDX60L (DExD/H-box 60 like)
- AOPEP (aminopeptidase O (putative))
- NCKAP5 (NCK associated protein 5)
- RPL7L1 (ribosomal protein L7 like 1)
- MAP7 (microtubule associated protein 7)
- SGK1 (serum/glucocorticoid regulated kinase 1)
- SCLT1 (sodium channel and clathrin linker 1)
- IFIT3 (interferon induced protein with tetratricopeptide repeats 3)
- IFI27 (interferon alpha inducible protein 27)
- CLYBL (citramalyl-CoA lyase)
- SPRED1 (sprouty related EVH1 domain containing 1)
- PDE4D (phosphodiesterase 4D)
- HLA-C (major histocompatibility complex, class I, C)
- ZNFX1 (zinc finger NFX1-type containing 1)
- ARHGAP26 (Rho GTPase activating protein 26)
- ATXN1 (ataxin 1)
- WWOX (WW domain containing oxidoreductase)
- ABCG1 (ATP binding cassette subfamily G member 1)
- LDLRAD4 (low density lipoprotein receptor class A domain containing 4)
- SUPT20H (SPT20 homolog, SAGA complex component)
- ASPM (assembly factor for spindle microtubules)
- PLCB1 (phospholipase C beta 1)
- SMYD3 (SET and MYND domain containing 3)
- ATP1A4 (ATPase Na+/K+ transporting subunit alpha 4)
- EIF2AK2 (eukaryotic translation initiation factor 2 alpha kinase 2)
- GSK3B (glycogen synthase kinase 3 beta)
- SEMA4B (semaphorin 4B)
- SERINC5 (serine incorporator 5)
- PCK1 (phosphoenolpyruvate carboxykinase 1)
- CAB39 (calcium binding protein 39)
- CHD6 (chromodomain helicase DNA binding protein 6)
- ADAR (adenosine deaminase RNA specific)
- CDC42SE2 (CDC42 small effector 2)
- FUT8 (fucosyltransferase 8)
- MICU2 (mitochondrial calcium uptake 2)
- PHF11 (PHD finger protein 11)
- UBXN4 (UBX domain protein 4)
- PARP4 (poly(ADP-ribose) polymerase family member 4)
- RFC3 (replication factor C subunit 3)
- TNRC6B (trinucleotide repeat containing adaptor 6B)
- FAAH2 (fatty acid amide hydrolase 2)
- PARP9 (poly(ADP-ribose) polymerase family member 9)
- PIAS1 (protein inhibitor of activated STAT 1)
- OARD1 (O-acyl-ADP-ribose deacylase 1)
- CSTPP1 (centriolar satellite-associated tubulin polyglutamylase complex regulator 1)

Set: Clotrimazole_COLO 205
Clotrimazole perturbation in COLO 205 cell line (Tahoe Therapeutics)
